Organism: Homo sapiens
Source: Harmonizome dataset CMAP Signatures of Differentially Expressed Genes for Small Molecules
Set type: small molecule perturbation
Association: gene-small molecule associations by differential expression of gene following small molecule perturbation
Measurement: gene expression by microarray

Increased expression (100):
BCAS1, HTR1F, C8B, PTP4A3, EXOSC2, OLFM1, MC1R, ELOVL2, SERHL2, KDM5B, REC8, TRIM10, ARVCF, PTCH1, GJA8, SSX3, CAVIN3, PAPPA2, SCN10A, PAX4, SCUBE2, IKZF1, TRMT44, N4BP2L2-IT2, TTLL4,
RETREG1, ZNF528, SLC7A8, CORO2B, MFAP3L, RAB36, FRS3, CLCN7, CELSR3, PRDM1, CLCA1, COL9A3, LRRC17, NCOR2, PRB4, HSF2BP, CLEC11A, TCEAL2, CEP41, ARHGEF10, HS3ST1, ECE1, SLC6A16, LDAH, THTPA,
ST3GAL2, GPRC5D, SFTPB, DMC1, EGFL7, TBX5, MYH14, RAD51B, STOML1, HHAT, GLP1R, IGHM, CA5B, GSN-AS1, ARID1A, LRP2, MMP25, TP53I11, IL1R2, CUZD1, RIN3, GNB3, TBCD, APBB2, ICA1,
NRXN3, HPX, NPR2, SOX15, CD68, B4GALT1, OXCT2, TAS2R10, KRT19P2, RASSF4, TRA, TNFRSF8, CNOT2, ACACB, KCNN1, SLC24A3, GADD45B, RAPGEFL1, ROPN1B, TNFSF4, CERS4, SEC14L5, KCTD17, OR7C1, NR5A2

Decreased expression (99):
NEK11 ATP6V1G2 TMEM120B GNG4 GINS4 RAD54L2 DDX54 ASPSCR1 GTF2I MOXD1 ERN2 IMPACT SLC46A3 RNF122 TRMT2A NABP1 SIRAL2 ENTPD7 BRIP1 SCYL2 BACH2 XRCC2 RAB5B CLDN8 HYAL3
CCL27 LRRK1 PTK7 APBB1 ZNF711 HIRA PIEZO1 PLEKHM2 PKN1 GPR176 TTC23 OGDH ZNHIT2 CHML AAAS SH2D4A NOL6 ZNF702P CD101 ZNF324 C6orf47 YY2 DIXDC1 GAL3ST4 ATAD5
LINS1 CIAO3 SRD5A3 GUCY1B2 ACTG2 ANOS1 SELL BBC3 ZNF286A PIP4K2B PLCB3 SH3TC1 CDHR2 RAP1GAP2 CTSF OTUD3 NAA80 ZNF768 ADAT1 FBXO2 SPTBN2 SP1 C1QTNF1 EDIL3 ABTB2
ATG16L1 ADGRB2 OSMR TMEM53 HIVEP3 TNS2 GMEB1 ZNF134 SLC12A8 RPRM SLC43A1 CCNL2 IPPK PER3 APLP1 RECQL4 HOXA1 PDE12 LMO7 CEP295 ZNF442 PCSK7 IL17RA ARHGEF16

Gene list: dihydroergotamine-4502
